Silenced gene: PKP2
Species: Homo sapiens
Database: CM4AI KOLF21J CRISPRi Gene Perturbation Atlas, Harmonizome

Up-regulated genes (245):
A1BG, A3GALT2, ACSM5, ADGRL2, ALDH8A1, ANKRD2, APBB1IP, APOBEC3G, ASCL2, ASPN, ASXL2, ATP2B3, BAHCC1, BDKRB1, BFSP2, BHLHA9, BNC1, BTNL9, C11orf96, C1orf162, C1orf167, C1orf185, C1QL2, C20orf202, C2orf72,
C8orf90, CA1, CALHM5, CASS4, CD160, CD200R1, CD36, CD80, CEP295NL, CER1, CFB, CGB7, CIMAP1C, CIMIP2B, CIMIP7, CLCC1, CLDN9, CNGB1, CNR2, CNTLN, COPB1, CPNE6, CXCL1, CXCL14, CYBB,
CYP2E1, CYP3A43, CYP4F8, CYS1, DCAF4L1, DDX11, DEPP1, DES, DHRS2, DNAH10, DNAJB13, DNAJC28, DRC5, DUSP13B, EHMT2, EIF2B5, EPO, EXOSC6, EZHIP, FAM186A, FAM217A, FAM240C, FKBP1C, FMO3, FMOD,
FOXD1, GCAT, GDF7, GLYATL1B, GOLGA8R, GPR101, GPR26, GPR63, GREM2, GREP1, GSTT2, GTSF1, H2BW2, HAPLN2, HAS1, HBD, HEPHL1, HGF, HHEX, HLA-DPA1, HMGB4, HRG, HS3ST3B1, HSPA14, HUS1B,
ICAM5, IER5L, IL17RB, IL19, IL36G, IL6, IMPG2, IZUMO4, JPT2, KCNH8, KCNJ4, KLHDC8A, KLLN, KNOP1, KRT86, KTI12, LAG3, LAIR1, LAMP5, LAPTM5, LCN1, LIME1, LMO1, LRRC46, LY6L,
MAGEA4, MAP3K7CL, MARCOL, MCHR1, MCM2, MED19, MIIP, MINDY4B, MOBP, MON1A, MPIG6B, MRGPRX3, MTMR12, MYH7B, MYOM3, MYOZ1, NHSL3, NLRP11, NOX3, NPAS4, NPTX1, NR1H4, NWD1, NXPE1, NXPH4,
OPRL1, OPTC, OR10AG1, OR13A1, OR51L1, P2RY1, PCDHGA4, PCDHGB4, PGAM2, PGAM4, PHOX2A, PIGG, PIK3C2G, PKDREJ, PLA2G4E, PLCZ1, PLEKHB2, PMAIP1, POPDC2, POU5F2, PPIC, PRB2, PRELP, PRKCA, PRM1,
PTPN6, RASAL2, RASL11A, RBBP8NL, RBM15, REPS1, RFX6, RPRD1B, RRAD, RSPH10B2, SCGB1A1, SCN2B, SDSL, SERF1A, SERINC4, SHOX, SLC22A25, SLC22A8, SLC30A10, SLC31A2, SLC38A10, SLFN14, SMIM43, SMPD1, SOST,
SPATS1, ST18, STK11IP, SYT15B, SYTL4, TBL1X, TCF23, THPO, THRSP, THUMPD1, TLR8, TMEM121, TMEM132D, TMEM135, TMEM139, TMEM233, TMEM35A, TMPRSS11D, TMPRSS13, TMX4, TPPP, TRIM15, TRIM55, TRIM60, TRPC5OS,
TRPC7, TSPAN32, TTC16, TUBB8, UNC45B, UPF3A, UROC1, VPS18, VRK1, WDR64, WFDC11, WNT8B, XCL2, YEATS2, ZACN, ZMAT2, ZMYND15, ZNF212, ZNF750, ZNF831
